Gene list: Mesothelioma Nude Treated Pirfenidone GSE113803 1
Species: Homo sapiens
Database: Enrichr library RNAseq Automatic GEO Signatures Human
Study: GSE113803
Set type: genes differentially expressed between conditions of a GEO RNA-seq study

Up-regulated or higher (249):
WNT16, CTD-2318O12.1, DMRTA1, THSD7A, CHN2, ARMCX2, MOSPD1, COL3A1, PLXDC2, JAZF1, IRS2, NAV3, PENK, PDE3A, TNNC1, DCHS1, NMRAL1, LRRC23, PCLO, GAPDHP46, PARD3B, LRP6, DCLK1, HIVEP2, CHML,
CPXM2, TPM1, PDGFRB, VMP1, BIRC3, LRIG3, MYL1, HNRNPH1P3, GPR176, ABLIM1, IL34, AMPH, AC073109.2, ADAMTS16, ZNF521, RARS2, DTHD1, CNTNAP3B, DES, BCKDHA, MYH1, RP11-1113L8.6, NID1, ABI3BP, JAK1,
ATP5PD, FLRT3, PURG, P3H3, CCN2, TNFSF18, HNRNPH2, DUXAP9, THBS1, LUM, PI15, TUBA1A, RPS4XP14, TCF4, RPS6KA2, CTD-2192J16.17, ZNF106, RP11-140L24.4, MTND1P19, PAM, H4C6, FBLN2, PLEKHH2, CILP, AC013461.1,
TGFB3, MYH2, FGF7, CSRP2, CST2, FZD1, ZNF217, AEBP1, SLC16A9, NBEAP3, PRUNE2, ADARB2, ZFHX4, GUCY1A1, GSTM2, ACTN2, LSM12P1, TTN, BGN, EIF3K, RUNX1T1, C1QTNF3, ZFAND6, BUD31, GREM2,
NT5C2, GASK1B, PKLR, RP11-1275J23.3, ATP2A1, RHOBTB1, GTF2H2B, NUP93, RGS7, MYH3, G3BP2, ACTA1, BCHE, OLFML3, ITM2A, OLFML2B, MFAP5, RP11-340I6.6, ANKRD30B, NRG3, RP11-231C18.3, RP11-411B10.5, TNFSF4, BRINP3, VASH2,
ST6GALNAC2P1, RP11-1280N14.3, MTURN, PDE6D, DYNC2LI1, RASAL2, TMEM100, RPA2, MMP2, SLC17A8, KCNS3, RASSF2, KANK1, CREB5, HOXA7, VPS41, MBL1P, LRRTM3, ASPN, ADAMTS6, NEDD9, BMP4, AL589743.1, HOXA13, RERG,
SUCLA2P3, UNC45B, CCN1, MMP10, BBIP1, COL5A2, MEDAG, CPED1, TERF1P3, CCDC80, RGL1, MMP3, MYH13, GAPDHP44, GPCPD1, PLA2R1, THBS4, MYLK, BMS1P22, FHL1, PGK1P2, NFKBIA, CTD-2547L16.3, RP11-309L24.6, GPR34,
CST1, MGP, AC011242.5, IRX5, LPAR1, CCT5P1, HMGB1P5, AC005042.2, COL1A1, FNIP2, CDH11, DNM1P46, CTD-2207O23.3, COL8A2, IGDCC4, AK1, RPL7P57, LA16C-3G11.7, NRAP, LINC03124, COPS6, RP11-379K17.5, ATRNL1, RNF150, B3GALT2,
FBLN5, SPINK6, RP11-672L10.5, THAP12P8, SEMA3D, TNIP3, FXYD6P1, UACA, SVIL, CTC-398G3.2, CH17-12M21.1, CDKAL1, AHR, GCOM1, SOBP, TMEM50A, ARID5B, COL24A1, CACNA2D1, TUBA3C, THAP12, ITGA11, PSMB7, DNAJC15, PVALB,
MTRNR2L6, ZNF625, ACTA2, CTC-487M23.8, DCHS2, DUXAP8, JUNB, NCAM1, ARHGAP42, PLCG2, H1-0, MYOM2, SPON1, COL1A2, RP11-64K7.1, USP25, PCSK5, MYL6P5, NEB, BICC1, RIMKLB, FBN1, FILIP1L, CTC-559E9.13

Down-regulated or lower (250):
AC003989.4, AC012358.4, AC074141.3, AC112229.1, ACADS, ACRV1, ADAMTS2, ADCY9, ANKMY1, ANKRD20A4P, ANKRD39, ANKRD9, APCDD1L, AQP1, ARMC7, ASB6, ASLP1, ASPHD1, ATP2B4, B3GAT1, BAK1, BCAN, BCRP3, BDKRB2, BGLAP,
BORCS7-ASMT, BRINP2, BTBD8, C11orf87, C15orf40, C3orf49, CA9, CACNA1H, CALN1, CBLN2, CCND3, CDCP1, CH17-431G21.1, CHI3L1, CHKA, CICP16, CIMAP1B, CKB, COL18A1, CRACDL, CSPG4P11, CSPG4P12, CTC-435M10.3, CTSD, CYP26B1,
CYP3A43, D2HGDH, DDX25, DDX55, DNAH1, DNAJB1, DRC2, EDEM1, EFNB3, EPAS1, EPHB6, EPPK1, EREG, F3, FA2H, FAH, FAM178B, FBXO2, FBXO9, FOXB1, FYN, GAL3ST1, GAMT, GCNA, GFPT1,
GHRL, GJA5, GNB1L, GPRASP1, GRIN2A, GUCY1A2, HEG1, HES4, HLA-C, HLA-DQB1, HM13, HMGA1, HOMER2, HR, IER5L, IFI27, IRS1, ITIH5, ITPR3, JMJD7-PLA2G4B, KCNK3, KCNK5, KDM4B, KIF26A, KMT5C,
KRT15, KRT18, KRT8, L3HYPDH, LAMA3, LAMB2, LINC01347, LPIN3, LTB4R, LTBP4, LY6E, MAL2, MBOAT7, MC1R, MCAM, MCRIP2, MEGF6, MELTF, MGLL, MICAL2, MINDY4, MKNK2, MRC2, MT-ATP6, MT-CYB,
MT-ND2, MT-ND4, MT-ND4L, MTND1P23, MTND4P12, MTSS2, MUC16, MYC, MYO7B, NECAB3, NELL2, NGEF, NHERF1, NOTCH1, NOXA1, NPR1, NQO2, NRADDP, NSUN5P2, NTN4, NTSR1, NUDT19, OGDHL, OGFR, OR2A9P,
PARS2, PCDH12, PCDHA2, PCDHAC1, PEX6, PGF, PIK3R2, PITX1, PKD1L3, PKD1P6, PLAC8L1, PMCHL1, PNOC, PPAN, PPARGC1B, PPME1, PPP1R37, PRND, QRFP, RAB17, RAB3D, RABL2A, RAP1GAP2, RBAK-RBAKDN, RDH13,
RNASEH2C, RNPEP, RP11-22B23.2, RP11-371E8.4, RP11-392A14.9, RP11-435I10.4, RP11-468E2.4, RP11-497K15.1, RP11-5A19.5, RP11-631M6.2, RP11-820K3.2, RPP14, RPS2P5, RTL10, RYR2, S100A11, S100A2, S100A4, SCNN1G, SCRG1, SEMA5A, SH2B3, SHB, SIAE, SLC25A37,
SLC35E4, SLC43A3, SLC46A1, SLFNL1, SMARCE1P5, SMIM5, SMOX, SMS, SMTNL2, SNAI2, SNAP25, SNTB2, SPEG, SPOCK1, SPPL2B, SPRN, SPRR2F, SSTR1, STON2, STXBP5L, SYBU, SYT8, SYTL1, TBC1D24, TBX3,
TCIRG1, TENM4, TJP3, TLE3, TMED7-TICAM2, TMEM131L, TMEM158, TMEM184A, TMEM92, TMPPE, TNFAIP2, TNS4, TRIM26, TRIM51EP, TRIM69, UBE2SP2, VWA5B2, WNT7B, ZBTB7B, ZC3HAV1, ZNF467, ZNF559-ZNF177, ZNF579, ZNF592, ZNF709
